Organism: Homo sapiens
Source: Enrichr library LINCS L1000 Chem Pert
Set type: genes differentially expressed after treatment with a drug or compound
Resource: https://clue.io/

Up-regulated or higher (171):
ISG20L2, DICER1, MELK, HOMER2, ATP11A, APC2, AMT, ABHD2, HIGD1B, SLC27A3, REEP5, CBLL1, DDX18, GPR107, OR10J1, GPATCH1, GTF2H2B, CDV3, ABR, CACNG4, TBC1D1, CACNG5, CD81, ADCY2, CD44,
FOXRED2, IGHM, NR0B1, AGO2, ABCA4, NR4A3, DGCR11, ARPP19, MLEC, TADA3, PAX4, CCDC59, ERGIC3, EPB41L3, GABRB3, ARHGAP19, CCR9, CLN3, GRN, EN1, CCDC91, C5, DDX28, RELB, NR0B2,
HNF4G, ALDH3A1, COL10A1, NPHP4, POLD4, IFI44L, RGS10, PATJ, CD40, APBB2, AASS, HAVCR1, ARHGAP35, ZC3H7B, HLTF, RNF34, ARID5B, ZRSR2, IL13RA1, PPCDC, CEP76, DECR2, FOXC2, AKR1B1, C11orf71,
LAP3, HSD17B11, CHAC1, ADCYAP1, SIRT3, ACSF2, ERG, CDC27, DTL, EPS15, AMZ2, HSPH1, CAPZA2, ITSN2, EMC7, BNC2, APOE, ERLIN1, KAT7, CAV2, PMM2, HEBP1, PLCE1, HSPG2, AP2S1,
BIRC2, CAPN10, DTNA, PRPF18, CCHCR1, PHGDH, PTK2B, BATF, JPT2, EP300, NOTCH1, CR2, FAIM, COL1A1, UTP14A, KHDRBS3, ARHGAP33, AK2, HNRNPAB, BCKDK, BCLAF1, PRCP, DERA, NUDT21, GTF2H3,
TCP11L1, JAG2, ZNF148, ANKRD12, WASHC3, IFT122, NPTX1, DYNC1LI2, RNH1, ATP2A3, FLJ42627, BCL10, TLCD3A, INVS, HSP90B1, OR10H2, XK, APBA1, NPTN, B3GALT1, VAV3, ADH5, CASP1, CRBN, HLF,
ZNF586, TANK, FAM149B1, EDA, CCL25, KIRREL1, GPR22, UBE2C, ALDH1A3, CPD, HEMK1, COPZ2, ESR1, SORBS3, IMPG1, CDHR1, ANK1, CACYBP, LOXL3, CCT8, SMC1A

Down-regulated or lower (50):
ADCY2, ADK, AKR1C1, ANAPC2, ARHGAP25, ARIH1, ARL1, ATP2B1, BABAM2, BID, BLMH, BNIP3L, CACNB1, CALM1, CCNL2, CDC42, CDC42BPA, COPB2, CPOX, CREBBP, CTSE, CTTN, CYP2A7, DDX3X, DHRS2,
DNAH3, DYNLL1, EBP, FOXN1, GCAT, GNG11, HROB, HTR3A, LPGAT1, MAPKAPK2, MTCL1, NR2C2, NRIP3, PCM1, PGRMC1, QTGAL, RAB11FIP2, RALA, RECK, SEC61A2, SIRAL2, SKIC2, SNTB2, TDRD3, TMCO1

Set: CPC007 A375 6H-BRD-K58214070-10.0
